Set: coralyne-2652
Species: Homo sapiens
Database: Enrichr library Old CMAP
Set type: genes differentially expressed after treatment with a drug or compound
Resource: http://www.broadinstitute.org/cmap/

Up-regulated or higher (100):
- ACAA2 (acetyl-CoA acyltransferase 2)
- ACADSB (acyl-CoA dehydrogenase short/branched chain)
- ACOT11 (acyl-CoA thioesterase 11)
- ACSL4 (acyl-CoA synthetase long chain family member 4)
- ADORA1 (adenosine A1 receptor)
- AGT (angiotensinogen)
- AKR1C1 (aldo-keto reductase family 1 member C1)
- ALDH1L1 (aldehyde dehydrogenase 1 family member L1)
- AP2B1 (adaptor related protein complex 2 subunit beta 1)
- AP5Z1 (adaptor related protein complex 5 subunit zeta 1)
- ARHGAP26 (Rho GTPase activating protein 26)
- B3GNT3 (UDP-GlcNAc:betaGal beta-1,3-N-acetylglucosaminyltransferase 3)
- BLTP1 (bridge-like lipid transfer protein family member 1)
- BST2 (bone marrow stromal cell antigen 2)
- BTF3P11 (basic transcription factor 3 pseudogene 11)
- C3 (complement C3)
- CA4 (carbonic anhydrase 4)
- CD70 (CD70 molecule)
- CDH6 (cadherin 6)
- CEACAM4 (CEA cell adhesion molecule 4)
- CNKSR1 (connector enhancer of kinase suppressor of Ras 1)
- COBLL1 (cordon-bleu WH2 repeat protein like 1)
- COL6A2 (collagen type VI alpha 2 chain)
- CORT (cortistatin)
- DEPDC5 (DEP domain containing 5, GATOR1 subcomplex subunit)
- DNAJB12 (DnaJ heat shock protein family (Hsp40) member B12)
- EIF4G2 (eukaryotic translation initiation factor 4 gamma 2)
- ELAVL3 (ELAV like RNA binding protein 3)
- ELOA2 (elongin A2)
- ENO3 (enolase 3)
- EPHX2 (epoxide hydrolase 2)
- FBXW10B (F-box and WD repeat domain containing 10B)
- FGFR1 (fibroblast growth factor receptor 1)
- FLI1 (Fli-1 proto-oncogene, ETS transcription factor)
- FUT6 (fucosyltransferase 6)
- GABRR2 (gamma-aminobutyric acid type A receptor subunit rho2)
- GCNT2 (glucosaminyl (N-acetyl) transferase 2 (I blood group))
- GLS (glutaminase)
- GMPR (guanosine monophosphate reductase)
- GNA14 (G protein subunit alpha 14)
- GYG2 (glycogenin 2)
- GYPB (glycophorin B (MNS blood group))
- HOXB6 (homeobox B6)
- HSPB6 (heat shock protein family B (small) member 6)
- IQSEC2 (IQ motif and Sec7 domain ArfGEF 2)
- KANSL1L (KAT8 regulatory NSL complex subunit 1 like)
- KCND3 (potassium voltage-gated channel subfamily D member 3)
- KCNJ5 (potassium inwardly rectifying channel subfamily J member 5)
- LEF1 (lymphoid enhancer binding factor 1)
- LENEP (lens epithelial protein)
- LOC91316
- MAPRE3 (microtubule associated protein RP/EB family member 3)
- MRC2 (mannose receptor C-type 2)
- MYCL (MYCL proto-oncogene, bHLH transcription factor)
- MYL5 (myosin light chain 5)
- MYO1E (myosin IE)
- NCOA2 (nuclear receptor coactivator 2)
- NDUFA5 (NADH:ubiquinone oxidoreductase subunit A5)
- NFIB (nuclear factor I B)
- NOS1 (nitric oxide synthase 1)
- NPRL2 (NPR2 like, GATOR1 complex subunit)
- OCA2 (OCA2 melanosomal transmembrane protein)
- ODAD2 (outer dynein arm docking complex subunit 2)
- ORM1 (orosomucoid 1)
- PCDHGA1 (protocadherin gamma subfamily A, 1)
- PDE12 (phosphodiesterase 12)
- PLCB1 (phospholipase C beta 1)
- PLK4 (polo like kinase 4)
- PNPLA3 (patatin like domain 3, 1-acylglycerol-3-phosphate O-acyltransferase)
- POFUT1 (protein O-fucosyltransferase 1)
- POMT2 (protein O-mannosyltransferase 2)
- PPP1R15A (protein phosphatase 1 regulatory subunit 15A)
- PPP5C (protein phosphatase 5 catalytic subunit)
- PRB1 (proline rich protein BstNI subfamily 1)
- RASSF2 (Ras association domain family member 2)
- RBM48 (RNA binding motif protein 48)
- RGS10 (regulator of G protein signaling 10)
- RPL10 (ribosomal protein L10)
- RPS6KA5 (ribosomal protein S6 kinase A5)
- SCARA3 (scavenger receptor class A member 3)
- SEMA5A (semaphorin 5A)
- SHOX2 (SHOX homeobox 2)
- SLC16A10 (solute carrier family 16 member 10)
- SLC6A8 (solute carrier family 6 member 8)
- SLC7A1 (solute carrier family 7 member 1)
- SORBS2 (sorbin and SH3 domain containing 2)
- SORBS3 (sorbin and SH3 domain containing 3)
- STAT2 (signal transducer and activator of transcription 2)
- SYNE1 (spectrin repeat containing nuclear envelope protein 1)
- TFPI (tissue factor pathway inhibitor)
- THOC5 (THO complex subunit 5)
- TMEM53 (transmembrane protein 53)
- UPP1 (uridine phosphorylase 1)
- YIPF2 (Yip1 domain family member 2)
- ZFP36L2 (ZFP36 like 2 zinc finger CCCH-type)
- ZKSCAN1 (zinc finger with KRAB and SCAN domains 1)
- ZNF304 (zinc finger protein 304)
- ZNF589 (zinc finger protein 589)
- ZNF76 (zinc finger protein 76)
- ZNF771 (zinc finger protein 771)

Down-regulated or lower (100):
MARCHF3, ACSF2, ATP11B, BCOR, C19orf73, C1orf216, C9orf40, CA11, CAPN15, CBX7, CD79B, CISH, CIT, CLEC16A, CPTP, CRYBB2P1, CTDP1, CUL9, DBP, DGKE, DNMBP, EGFL7, EHD3, EHMT1, EMID1,
EPB41L5, ERN2, FAH, FBXL6, FBXO31, FCHO1, FKBP14, FLRT3, GABRB2, GAMT, GEMIN8, GINS4, GLI3, GLS2, GRB7, GRWD1, GTF2H3, GUCY1B2, HERC6, HTR1E, IRAK4, KIF13B, KIF20B, KIZ, KLHL25,
LRIG1, LRP5, LSM14B, LY6D, LZTR1, MACROH2A2, MAPKBP1, MCM9, MDK, MID1IP1, MPI, MRM1, NECAB3, NPFFR1, OR7E47P, PADI1, PC, PCBP4, PELI1, PLEKHB1, PLEKHO2, POLL, PRICKLE3, PROCR, PTPRG,
R3HCC1L, RAPGEFL1, RIBC2, RNF31, ROM1, SCAMP4, SCN1B, SH2B3, SLC27A6, SLC8B1, SNAI2, STAG3L4, SYT17, THNSL1, TPST2, UBQLN4, VGF, XRCC3, YIF1B, ZBTB3, ZNF141, ZNF446, ZNF652, ZNF721, ZNF8
